CPC014 A549 6H-BRD-K50140147-10.0
Homo sapiens, Enrichr library LINCS L1000 Chem Pert

Set type: genes differentially expressed after treatment with a drug or compound
Resource: https://clue.io/

Up-regulated or higher (51):
ABCC6, ADAM28, ADGRE5, AGO2, AKIRIN2-AS1, ANK2, ANKRD12, ARID3B, ATP2A3, ATXN10, CALY, CAPN10, CD81, CLN3, CNOT6, COCH, CRIPT, DHX38, DHX9, EAF2, EI24, EP300, ERG28, FCER1G, FN1,
FOXG1, FPGS, GJD2, GPC4, HIGD2A, IGFALS, INO80B, KLK3, LSM14A, MAPRE3, NOS3, NRXN2, ODR4, OSBPL7, PIK3R3, PLPBP, PPP2R5D, PRKX, PTBP2, SYNRG, TAPBPL, TCF3, TCP11L1, TGM3, ULK2,
VAV3

Down-regulated or lower (24):
- ACSBG1 (acyl-CoA synthetase bubblegum family member 1)
- ADCK2 (aarF domain containing kinase 2)
- ADCY2 (adenylate cyclase 2)
- ARF1 (ARF GTPase 1)
- ARHGAP25 (Rho GTPase activating protein 25)
- B4GALT7 (beta-1,4-galactosyltransferase 7)
- BCL2 (BCL2 apoptosis regulator)
- CHD8 (chromodomain helicase DNA binding protein 8)
- CLEC7A (C-type lectin domain containing 7A)
- CSF2RA (colony stimulating factor 2 receptor subunit alpha)
- EIF5A (eukaryotic translation initiation factor 5A)
- ESR1 (estrogen receptor 1)
- EYA2 (EYA transcriptional coactivator and phosphatase 2)
- FAM149B1 (family with sequence similarity 149 member B1)
- FAM153A (family with sequence similarity 153 member A)
- FKBP4 (FKBP prolyl isomerase 4)
- HLA-DMA (major histocompatibility complex, class II, DM alpha)
- LINC01565 (long independently transcribed non-coding RNA 1565)
- MELK (maternal embryonic leucine zipper kinase)
- NRAS (NRAS proto-oncogene, GTPase)
- OTUB1 (OTU deubiquitinase, ubiquitin aldehyde binding 1)
- RAB4A (RAB4A, member RAS oncogene family)
- SH3BP5 (SH3 domain binding protein 5)
- XBP1 (X-box binding protein 1)
